BRD-K89830699
Homo sapiens, Harmonizome dataset LINCS L1000 CMAP Chemical Perturbation Consensus Signatures

Set type: small molecule perturbation
Association: gene-small molecule associations by differential expression of gene following small molecule perturbation
Measurement: gene expression by L1000 assay

Increased expression (16):
DNTTIP2, EFR3B, NEK11, NAGA, PDE4C, SEC14L5, MTMR12, GCLM, SYT11, KDM5A, H3-3B, POLR2B, INTS14, DNAH6, APH1A, ART1

Decreased expression (19):
IKZF1, TCL6, NOX3, WFDC8, LRRTM4, TCL1A, HR, ADGRB1, IGLL1, DAXX, BAHCC1, MAGEB3, QRSL1, TDRD3, SNHG32, CACNA1B, ANKRD36BP2, SAMD14, KIF26B
